Organism: Homo sapiens
Source: Harmonizome dataset CM4AI KOLF21J CRISPRi Gene Perturbation Atlas
Set type: gene perturbation
Association: gene-gene perturbation associations by differential expression of gene A following perturbation of gene B
Measurement: gene expression by RNA-seq

Increased expression (266):
C6orf118, FPR2, MOBP, CHRDL2, COL6A5, B3GNT3, PCDHGB1, C1orf87, FAM178B, THPO, ABCD2, IL18R1, FGF7, P2RY8, LAPTM5, GRHL3, CD34, LOC122526780, PIGZ, PTGDR, ASB15, SLC9C2, SKOR1, DSG4, PAX3,
SPDYE4, CFHR4, CLEC12A, WFDC11, OR8A1, PTP4A1, TRIM10, RAX, PEAR1, VTN, CEP295NL, TUBB1, GYS2, CHRNB2, TPRX1, MEIG1, ANKRD30B, OR6B3, C14orf180, LOXL4, BMP3, PHYHIPL, MS4A15, MFAP4, SPINT3,
CA8, SLC39A5, UBE2U, GUCY2F, C3orf22, RPL3L, TAL2, ACKR5, DERPC, PKD2L1, APOBEC3A, PROZ, FOXC2, TSPAN1, SPATA25, UGT2B4, DYNAP, SMIM38, CLXN, TMEM273, CIMIP2C, LY6S, WASH8P, IRF2-DT, RPS21-DT,
SMIM35, IHO1, DEUP1, CATSPERZ, MOV10L1, ABCB11, PNPLA1, GGT5, OASL, PCDHA8, IL12RB1, IZUMO1, OR2A1, CCN5, PRB1, SYCP2, IFIT2, CYP2F1, CD79A, FRK, STARD6, VCX3A, BARX2, CLDN24, MIA,
NHLRC4, SCRT1, ANKIB1, GPR6, IL17B, PRR15L, ERICH4, CT55, KCNA6, UBQLNL, BTNL3, BTNL9, DUOX2, KLHL41, CNTF, MRLN, RSAD2, OR4D10, DNAJC22, FOSB, HSPB9, KRT17, CLEC7A, MBOAT4, IL17REL,
PRM1, APOLTP, GFRAL, SIGLEC15, CCNI2, CABP5, LY6G6D, NKX6-2, WNT10B, RIIAD1, LRRC3, HLA-DQA1, EPGN, SULT2A1, FAM177B, CGB2, MUCL1, CCL17, C1QTNF9B, SLC22A24, FBXO47, PDK4, ACKR2, DUOXA1, ISX,
ZPLD1, SLC6A4, NAT16, NPAS4, RNF222, OR56B1, GH2, MLC1, LY6G5C, FCAR, NUTM2A, PSORS1C1, LAMP3, LANCL3, RNF148, INHBE, ESYT2, TAS2R31, OR56A3, INKA2, RBAK, ADAM2, PLPPR1, TTC28, MRS2,
IRGQ, BCLAF3, TBCD, SFRP4, MPI, CPNE1, PTGES3, CTIF, RUNX3, CLOCK, ADAMTSL2, AADACL3, GPC4, SLBP, CHST6, CUL2, UPK3BL1, LCOR, KCTD2, GDF5, CPA6, ADAM20, LRG1, HTR1B, PLD6,
USP30, ARIH2, CRABP1, TTC6, HSBP1L1, DTX4, SIN3A, SLC25A48, KCTD1, RAB33B, SEC14L5, HOMER1, RALGAPB, DLL4, MSMO1, ERP29, SPINT1, CRISPLD1, CHRNA10, SEMA4A, SC5D, NDUFAF6, PLEKHA5, NSA2, ZNF680,
VPS13A, CD83, TMEM238, SUB1, CCDC77, CD52, SARDH, GPT2, SIDT2, DAD1, LTA4H, UBE2Z, PPP3CC, MOSPD2, TUBGCP3, PLAAT3, MYBL2, CIB2, COX7C, FTH1, EFS, PAN2, PLPP6, ST6GALNAC4, TMEM11,
MRAP, PRSS36, TAFA3, EPAS1, WARS1, SPATC1L, NARS2, TCTA, VPS50, UNC45A, PMPCA, YBX3, ANKS1A, BIK, ELP5, ST8SIA2

Decreased expression (116):
- BANK1 (B cell scaffold protein with ankyrin repeats 1)
- ZNHIT3 (zinc finger HIT-type containing 3)
- PLB1 (phospholipase B1)
- KLHL20 (kelch like family member 20)
- CHST1 (carbohydrate sulfotransferase 1)
- ZNF19 (zinc finger protein 19)
- PANX2 (pannexin 2)
- FCRLB (Fc receptor like B)
- LIF (LIF interleukin 6 family cytokine)
- ARSI (arylsulfatase family member I)
- TMEM121B (transmembrane protein 121B)
- TFB1M (transcription factor B1, mitochondrial)
- CCNB3 (cyclin B3)
- THEM5 (thioesterase superfamily member 5)
- KIF12 (kinesin family member 12)
- F5 (coagulation factor V)
- APOB (apolipoprotein B)
- LCN15 (lipocalin 15)
- S100G (S100 calcium binding protein G)
- FGF9 (fibroblast growth factor 9)
- LINC02798 (long independently transcribed non-coding RNA 2798)
- WDR87 (WD repeat domain 87)
- TMEM100 (transmembrane protein 100)
- SIX1 (SIX homeobox 1)
- GP1BB (glycoprotein Ib platelet subunit beta)
- MYZAP (myocardial zonula adherens protein)
- PLCD4 (phospholipase C delta 4)
- ST6GALNAC2 (ST6 N-acetylgalactosaminide alpha-2,6-sialyltransferase 2)
- VXN (vexin)
- SLC2A2 (solute carrier family 2 member 2)
- NECTIN4 (nectin cell adhesion molecule 4)
- PCDHAC1 (protocadherin alpha subfamily C, 1)
- AARSD1 (alanyl-tRNA synthetase domain containing 1)
- FAXC (failed axon connections homolog, metaxin like GST domain containing)
- ZNF627 (zinc finger protein 627)
- RELT (RELT TNF receptor)
- ZNF471 (zinc finger protein 471)
- ARMC9 (armadillo repeat containing 9)
- CYBA (cytochrome b-245 alpha chain)
- ST3GAL4 (ST3 beta-galactoside alpha-2,3-sialyltransferase 4)
- MIDEAS (mitotic deacetylase associated SANT domain protein)
- TLL1 (tolloid like 1)
- GREM2 (gremlin 2, DAN family BMP antagonist)
- RAB40A (RAB40A, member RAS oncogene family)
- C1QTNF7 (C1q and TNF related 7)
- GTF2E2 (general transcription factor IIE subunit 2)
- CLPSL1 (colipase like 1)
- ADCY4 (adenylate cyclase 4)
- ACTG2 (actin gamma 2, smooth muscle)
- CDK15 (cyclin dependent kinase 15)
- MPDZ (multiple PDZ domain crumbs cell polarity complex component)
- RNF128 (ring finger protein 128)
- BRD4 (bromodomain containing 4)
- PCMT1 (protein-L-isoaspartate (D-aspartate) O-methyltransferase)
- TBXAS1 (thromboxane A synthase 1)
- ZSWIM8 (zinc finger SWIM-type containing 8)
- NEK1 (NIMA related kinase 1)
- DENND5A (DENN domain containing 5A)
- PGGT1B (protein geranylgeranyltransferase type I subunit beta)
- C6orf47 (chromosome 6 open reading frame 47)
- NEURL1 (neuralized E3 ubiquitin protein ligase 1)
- HAX1 (HCLS1 associated protein X-1)
- ATAD3B (ATPase family AAA domain containing 3B)
- SLC39A3 (solute carrier family 39 member 3)
- RBPJL (recombination signal binding protein for immunoglobulin kappa J region like)
- SMAD4 (SMAD family member 4)
- TIPRL (TOR signaling pathway regulator)
- TMA16 (translation machinery associated 16 homolog)
- PPP3CA (protein phosphatase 3 catalytic subunit alpha)
- NUDT11 (nudix hydrolase 11)
- TRIT1 (tRNA isopentenyltransferase 1)
- EHBP1 (EH domain binding protein 1)
- ADAMTS10 (ADAM metallopeptidase with thrombospondin type 1 motif 10)
- TUBG2 (tubulin gamma 2)
- THOC6 (THO complex subunit 6)
- SLC15A1 (solute carrier family 15 member 1)
- SETD2 (SET domain containing 2, histone lysine methyltransferase)
- LEPROT (leptin receptor overlapping transcript)
- RAP1A (RAP1A, member of RAS oncogene family)
- PDGFA (platelet derived growth factor subunit A)
- PRKRA (protein activator of interferon induced protein kinase EIF2AK2)
- VIPAS39 (VPS33B interacting protein, apical-basolateral polarity regulator, spe-39 homolog)
- ZNF717 (zinc finger protein 717)
- KCND1 (potassium voltage-gated channel subfamily D member 1)
- RPF1 (ribosome production factor 1 homolog)
- BDP1 (BDP1 general transcription factor IIIB subunit)
- STK26 (serine/threonine kinase 26)
- MTERF1 (mitochondrial transcription termination factor 1)
- TRIM28 (tripartite motif containing 28)
- CALM2 (calmodulin 2)
- PACSIN3 (protein kinase C and casein kinase substrate in neurons 3)
- LINS1 (lines homolog 1)
- GEMIN6 (gem nuclear organelle associated protein 6)
- CNPPD1 (cyclin Pas1/PHO80 domain containing 1)
- SLC8A2 (solute carrier family 8 member A2)
- IQGAP1 (IQ motif containing GTPase activating protein 1)
- WHAMM (WASP homolog associated with actin, golgi membranes and microtubules)
- NUP62 (nucleoporin 62)
- SIX5 (SIX homeobox 5)
- S100A13 (S100 calcium binding protein A13)
- SDC4 (syndecan 4)
- FAM227B (family with sequence similarity 227 member B)
- ARL17B (ARF like GTPase 17B)
- IFNAR2 (interferon alpha and beta receptor subunit 2)
- HCFC1R1 (host cell factor C1 regulator 1)
- GTF2B (general transcription factor IIB)
- CAPZA1 (capping actin protein of muscle Z-line subunit alpha 1)
- MSH3 (mutS homolog 3)
- KCTD8 (potassium channel tetramerization domain containing 8)
- NRG2 (neuregulin 2)
- ASB1 (ankyrin repeat and SOCS box containing 1)
- MAGED1 (MAGE family member D1)
- GZF1 (GDNF inducible zinc finger protein 1)
- CCT4 (chaperonin containing TCP1 subunit 4)
- ZC3H11A (zinc finger CCCH-type containing 11A)
- RAMP1 (receptor activity modifying protein 1)

Gene set: ATP6AP2
ATPase, H+ transporting, lysosomal accessory protein 2. This gene encodes a protein that is associated with adenosine triphosphatases (ATPases). Proton-translocating ATPases have fundamental roles in energy conservation, secondary active transport, acidification of intracellular compartments, and cellular pH homeostasis. There are three classes of ATPases- F, P, and V. The vacuolar (V-type) ATPases have a transmembrane proton-conducting sector and an extramembrane catalytic sector. The encoded protein has been found associated with the transmembrane sector of the V-type ATPases. [provided by RefSeq, Jul 2008] (NCBI Entrez Gene Database, 10159)
